# Breast Cancer C0006142 human GSE3744 sample 24

Organism: Homo sapiens
Source: Enrichr library Disease Perturbations from GEO
Set type: genes differentially expressed in disease samples or models against controls
Resource: http://www.ncbi.nlm.nih.gov/geo/

Up-regulated or higher (151):
PCLAF, GJB2, HLA-DQB2, MFAP2, PTTG1, MELK, EZH2, COX6C, HMOX1, APOBEC3B, CCN4, KIF11, ANLN, NPY, NDC80, AGT, TPX2, PMAIP1, CTPS1, PBK, MMP13, AURKA, KIF20A, KISS1R, FAP,
NMU, TACC3, PLOD2, CXCL10, EEF1A2, CCNA2, ASF1B, RMI2, SACK1D, MS4A1, RRM2, ASPM, NUSAP1, TRIM59, LMNB1, SPAG1, CMPK2, SYNGR3, PRAME, BMPR1B, CCNE2, KCNJ3, NEK2, FCGR1BP, CDCA3,
UBE2S, GPR158, LRRC15, CDKN3, ZWINT, CDK1, HMGB3, S100A7, PIMREG, RACGAP1, KIF15, TNNT1, DLGAP5, RNF139-DT, CKS2, GAS2L3, COL2A1, CDC7, PLPP4, CENPE, TPRG1, S100P, CEACAM6, UBE2T, MKI67,
HMMR, FOXM1, RAB26, PRC1, ASPN, HJURP, COL5A2, SQLE, NKAIN1, FNDC1, NCAPG, ARNT2, MAD2L1, CENPA, MATN3, MMP11, ART3, CEP55, RUMY4, BGN, SLC22A15, BUB1B, INHBA, CTHRC1, SYT1,
TOP2A, CCNB1, MMP9, TRIP13, ISG15, TTK, COL10A1, TLCD1, RSAD2, COL11A1, BEX1, ADAMDEC1, LOC101929504, GRB14, SYT13, MMP1, KIF4A, CXCL9, KIF14, FN1, NUF2, UBE2C, MYBL2, QPCT, GINS1,
UHRF1, LOC100506979, CENPF, CEACAM5, KIF2C, CTXN1, CDC20, DEPDC1, SPECC1L, ZNF367, RAD51AP1, PNP, KPNA2, CDCA5, SIX2, CCND1, COMP, IFI6, FANCI, DTL, TNFSF4, BLM, FCRLB, APLP1, LAMP3,
GPRC5A

Down-regulated or lower (449):
OLFML3, ZFP36, PDZK1, CYP2J2, SOCS2, FRMD6, HBA1, KIT, SCARA5, FTO, PDK4, MATN2, FKBP5, ZNF334, EHD2, RASL10A, HLF, CCL14, KRT17, SEMA5A, CLU, TRIM68, ITGA7, ABCA8, PELI2,
ARL4A, ANKRD35, TGFBR3, SEMA3G, SOX10, PIK3C2G, MIA, C9orf152, LOC100507273, CD200, TGFBR2, PDLIM3, C1orf226, AFAP1L2, PDE2A, TRIM29, VTCN1, CSRNP1, AZGP1, LTF, BBOX1, MEOX1, SLC7A3, RAI2, ACKR1,
C1R, GRAMD2B, IL33, EFEMP1, HBB, EGFLAM, SCGB1D2, GABRE, IRX1, IL17B, SPRY2, CRIM1, DAAM2, STAC2, KRT6B, TLE2, SLC6A14, SYNM, ANKRD30A, GSTM1, NDN, NIBAN1, ITIH2, CX3CL1, AK5,
PRSS16, CDO1, CDC42EP5, KRT5, PROS1, GAS6, PLEKHA4, PLIN1, PTN, ANXA3, IFFO2, SAA2, AOX1, CTF1, PLTP, LOC100131541, ARID5A, DEFB1, ALKAL2, CITED1, BOC, MPPED2, PGM5-AS1, CXCL12, ADHFE1,
CRACR2B, MUCL1, DCN, VEGFD, CA4, RHOJ, FHOD3, MFAP4, DUSP6, TM4SF18, CFD, LPL, PGR, PDGFRL, CAPN6, ABCA6, COX7A1, CCL28, MIR100HG, CD34, EBF1, GABRP, LOC100505614, CALML3, GAS1,
GPX3, VIPR1, KLF4, ROPN1, ELF5, CRYAB, PENK, MIR30C2, TNXB, ADGRA2, DIRAS3, TMEM178A, KRT14, GSTM5, MIR205HG, SERHL2, TMTC1, WASF3, CD248, RSPO3, OLFML1, EDN3, TENT5B, IL17RD, CBX7,
ADAMTS1, THRSP, AKR1B10, GGTLC1, IGSF10, REEP6, LGR6, GPM6B, DSC3, SCGB2A2, TIMP4, RERGL, OPRPN, IGFBP6, ADH1C, NRN1, LRRN4CL, PAMR1, EDNRB, LHFPL6, HSD17B2, OLFML2A, NDRG2, RARRES1, FABP4,
SRPX, IGF1, CRISPLD1, COL17A1, SERPINB5, CCDC3, IGKC, JAM2, OSR1, TFAP2C, LOC100131993, PIP, RASSF6, ALDH1A2, EMCN, TSPAN6, SOSTDC1, PDGFA, MAOA, PTPRZ1, FOSB, NDNF, CHRDL1, ADAMTS9-AS2, TESC,
HSPB2, CLDN11, CSRP1, RNF128, IRX4, TSPAN7, PDZK1IP1, VLDLR, HCAR3, STC2, JCHAIN, NTN4, LYVE1, CIDEA, INHBB, APOD, NLRP2, ZNF385B, LTBP2, RGS2, MYBPC1, PDE4B, KLHL13, WIF1, GPIHBP1,
ZBTB16, RBP4, FAT2, RND3, PDLIM1, IGKV1OR2-108, NTRK2, ITIH5, TFAP2B, EGR2, EGF, CLDN5, IGKV4-1, PAK3, PROM1, G0S2, APCDD1, FGF2, MEIS1, ACTG2, MYL9, INMT, CLDN8, TNN, PLPP3,
FZD7, CYYR1, TSPAN8, SH3BGRL2, LINC01088, CFH, ANKRD29, NR2F1, RBMS3, HAS3, AQP1, PEG3, ACTA2, CAVIN1, EPHX2, RBP7, NFIB, EYA2, XDH, ID4, MICU3, LAMB3, MYH11, DPT, PON3,
FHL1, GPRASP1, TMEM255A, FXYD1, CDH3, MME, SCGB2A1, STEAP2, RELN, EFHD1, HSPB6, HOXA5, TRIL, LEP, C8orf88, PPL, CFI, TFPI2, NTF4, ALDH1A1, CRYBG3, PLSCR4, ATF3, MAB21L1, NOSTRIN,
GEM, GHR, PTGDS, FABP7, CAPN11, ITM2A, GOLGA8B, LOC202025, FBLN5, FOS, CCL21, FMO2, ENPP2, NR3C2, GRP, PCDH18, ARHGAP36, SCUBE2, GGTA1P, RNF39, SLC26A3, PHYHD1, TCF7L2, SAMD5, HPGD,
CCDC8, FZD1, CLEC3B, LOC100507248, SASH1, PDGFD, HOXA3, FCGBP, HYMAI, PPARG, TMEM98, ADD3, LOC652493, SFRP1, JAG2, DUSP4, ANXA1, PLAT, TAGLN, CMTM7, COL6A6, KRT15, CARMN, AMIGO2, TMEM100,
EPB41L4A-AS1, TCEAL2, NGFR, SLPI, SHE, CYP26A1, TSHZ2, FLRT3, MXI1, KCNMB1, ARHGAP19, MAMDC2, PIGR, SCN4B, HMGCS2, LOC100288911, HEPACAM2, KLK6, MYLK, SERPING1, PI15, EHF, EGR3, TAC1, ADRA2A,
OLFM4, ADAMTS5, ELOVL7, GPC3, GSTP1, ABCA9, CAV1, DPYSL2, ZNF662, IGF2, GSTM2, ROPN1B, MEIS2, FGF1, SLC28A3, CSTA, SERHL, CNN1, ALOX15B, MRC1, TCEAL7, SMIM10L2B, SGCE, NAP1L2, C16orf89,
LMOD1, ADIPOQ, PTHLH, OXTR, OGN, ALDH3B2, PIK3R1, ZNF204P, FMO1, WLS, HOXA9, ECRG4, ADH1B, CAVIN2, ZCCHC24, RNF150, KCTD14, KLK5, ENTREP1, ACSM3, UGT2B28, TCN1, TCF7L1, CES1, PPP1R14A,
PRIMA1, AKR1C3, TENM2, CCN1, GLT8D2, ANO1, SPARCL1, AOC3, EGR1, ANGPTL2, LIFR, F3, PKD2, CTSG, C3, PTGS2, DLK1, FOXI1, IGLV2-23, PLIN4, SLIT2, SCGB3A1, PELI1, SLC27A6

Study: GSE3744
